CPC006 TYKNU 6H-BRD-K17140735-11.1
Homo sapiens, Enrichr library LINCS L1000 Chem Pert

Set type: genes differentially expressed after treatment with a drug or compound
Resource: https://clue.io/

Up-regulated or higher (97):
DPF2 DTL DTNA CYP51A1 PHKB CLDN7 NUP160 PTK2B HMBS ATAD2 NPTX1 ING1 ARHGAP35 DMWD SLC14A2 CEP76 ARIH1 QKI EMC7 DNTTIP2 SIGLEC8 LAMA2 KCNK10 AGRN NPTN
CD44 LSM14A NOX4 HAVCR1 EIF4B SMC1A CACNA1I SPICE1 CMAS SYK PCDHB17P MNAT1 ANKRD17 DYRK1B KIF5C ATP5F1D UTP14A EPS8 FEZ2 PTMA CARMIL1 CAV2 ST3GAL6 GFAP LAP3
DBH BMP3 ADRB3 C5 CCL25 ADH5 CEP104 MAPKBP1 TG ITGB3 ASMT CCL17 TCP10L CALU DICER1 NPBWR2 LOXL3 ALDH18A1 PPFIBP2 NR3C1 PAX8 DSG2 ARID5B BTF3P11 CHD8
ZNF33B CAPN10 INF2 NR0B2 NEU2 NR0B1 HUNK ERG DSN1 PMP22 MGRN1 GPATCH1 PNLIPRP2 ARHGAP26 RARB BATF NOTCH1 CXCR4 PMPCA NR2F6 AAK1 PATJ

Down-regulated or lower (98):
- AASDHPPT (aminoadipate-semialdehyde dehydrogenase-phosphopantetheinyl transferase)
- ABHD6 (abhydrolase domain containing 6, acylglycerol lipase)
- ACSL5 (acyl-CoA synthetase long chain family member 5)
- ADAM3A (ADAM metallopeptidase domain 3A (pseudogene))
- ADCK2 (aarF domain containing kinase 2)
- ADM (adrenomedullin)
- ADRA1A (adrenoceptor alpha 1A)
- AGL (amylo-alpha-1,6-glucosidase and 4-alpha-glucanotransferase)
- AIMP2 (aminoacyl tRNA synthetase complex interacting multifunctional protein 2)
- ANGPTL4 (angiopoietin like 4)
- APOBEC3G (apolipoprotein B mRNA editing enzyme catalytic subunit 3G)
- APOC4 (apolipoprotein C4)
- ARHGAP25 (Rho GTPase activating protein 25)
- ARIH2 (ariadne RBR E3 ubiquitin protein ligase 2)
- ARMH3 (armadillo like helical domain containing 3)
- ASB1 (ankyrin repeat and SOCS box containing 1)
- ASCC3 (activating signal cointegrator 1 complex subunit 3)
- ASGR2 (asialoglycoprotein receptor 2)
- ATP6V1D (ATPase H+ transporting V1 subunit D)
- ATXN7L1 (ataxin 7 like 1)
- B4GALT1 (beta-1,4-galactosyltransferase 1)
- B4GALT3 (beta-1,4-galactosyltransferase 3)
- BAIAP3 (BAI1 associated protein 3)
- BCAT1 (branched chain amino acid transaminase 1)
- BGN (biglycan)
- BLOC1S1 (biogenesis of lysosomal organelles complex 1 subunit 1)
- BMP2K (BMP2 inducible kinase)
- BNIP3 (BCL2 interacting protein 3)
- BRCA2 (BRCA2 DNA repair associated)
- BRD4 (bromodomain containing 4)
- C2 (complement C2)
- CACNB1 (calcium voltage-gated channel auxiliary subunit beta 1)
- CAPN9 (calpain 9)
- CARHSP1 (calcium regulated heat stable protein 1)
- CASKIN2 (CASK interacting protein 2)
- CBLB (Cbl proto-oncogene B)
- CCDC40 (coiled-coil domain 40 molecular ruler complex subunit)
- CCDC81 (coiled-coil domain containing 81)
- CCL18 (C-C motif chemokine ligand 18)
- CD209 (CD209 molecule)
- CD68 (CD68 molecule)
- CD7 (CD7 molecule)
- CEBPE (CCAAT enhancer binding protein epsilon)
- CEP135 (centrosomal protein 135)
- CEP97 (centrosomal protein 97)
- CETN3 (centrin 3)
- CHN2 (chimerin 2)
- CLN3 (CLN3 lysosomal/endosomal transmembrane protein, battenin)
- COPB2 (coat protein complex I subunit beta 2)
- COX5A (cytochrome c oxidase subunit 5A)
- CPNE6 (copine 6)
- CTNNA1 (catenin alpha 1)
- CXCR3 (C-X-C motif chemokine receptor 3)
- CYP2A7 (cytochrome P450 family 2 subfamily A member 7)
- DAAM2 (dishevelled associated activator of morphogenesis 2)
- DCP1A (decapping mRNA 1A)
- DCPS (decapping enzyme, scavenger)
- DHRS2 (dehydrogenase/reductase 2)
- DICER1 (dicer 1, ribonuclease III)
- DNAJB1 (DnaJ heat shock protein family (Hsp40) member B1)
- DSCR4 (Down syndrome critical region 4)
- EIF4A1 (eukaryotic translation initiation factor 4A1)
- ELF5 (E74 like ETS transcription factor 5)
- ESRRA (estrogen related receptor alpha)
- FBXO38 (F-box protein 38)
- GABRR2 (gamma-aminobutyric acid type A receptor subunit rho2)
- GALR2 (galanin receptor 2)
- GALR3 (galanin receptor 3)
- GATA2 (GATA binding protein 2)
- GNL3L (G protein nucleolar 3 like)
- GNPDA1 (glucosamine-6-phosphate deaminase 1)
- H2BC5 (H2B clustered histone 5)
- H2BC8 (H2B clustered histone 8)
- HADH (hydroxyacyl-CoA dehydrogenase)
- HADHB (hydroxyacyl-CoA dehydrogenase trifunctional multienzyme complex subunit beta)
- HAT1 (histone acetyltransferase 1)
- HLA-DRA (major histocompatibility complex, class II, DR alpha)
- IGL (immunoglobulin lambda locus)
- KAZN (kazrin, periplakin interacting protein)
- LSR (lipolysis stimulated lipoprotein receptor)
- OR10J1 (olfactory receptor family 10 subfamily J member 1)
- OR2W1 (olfactory receptor family 2 subfamily W member 1)
- PLPP1 (phospholipid phosphatase 1)
- PRR5 (proline rich 5)
- PSMC6 (proteasome 26S subunit, ATPase 6)
- RAB31 (RAB31, member RAS oncogene family)
- RUVBL1 (RuvB like AAA ATPase 1)
- SNHG20 (small nucleolar RNA host gene 20)
- SPINK2 (serine peptidase inhibitor Kazal type 2)
- STAT5B (signal transducer and activator of transcription 5B)
- VIPAS39 (VPS33B interacting protein, apical-basolateral polarity regulator, spe-39 homolog)
- ZNF783 (zinc finger protein 783)
- ZNF787 (zinc finger protein 787)
- ZNF79 (zinc finger protein 79)
- ZNHIT2 (zinc finger HIT-type containing 2)
- ZNHIT3 (zinc finger HIT-type containing 3)
- ZNHIT6 (zinc finger HIT-type containing 6)
- ZSCAN12 (zinc finger and SCAN domain containing 12)
